Set: SA-103123
Species: Homo sapiens
Database: Enrichr library LINCS L1000 Chem Pert Consensus Sigs
Set type: genes differentially expressed after treatment with a drug or compound
Resource: https://maayanlab.cloud/sigcom-lincs/#/Download

Up-regulated or higher (247):
CRK GPX1 CLIC3 CD164 DNAJA3 PRKCD ZWINT NPDC1 HSPB7 PUDP ACKR3 SLN PSMA6 NR1H3 RELB LMO4 PSMC4 FHL1 NPTX2 PTX3 EIF1AX GABRA1 AKR1C2 FABP7 OPHN1
ENO1 SAP30 PLA2G2A SST PPP1CA MRPL17 AP1S1 CRYAB PTGIS GPI SLC26A3 CTSE SAC3D1 MCM2 PLBD1 APBB2 EPHA3 CITED2 HRAS PTPRM MT1E MYL1 DOK5 NNMT AKR1C3
PCNA MSLN CAPZA2 ATG5 TFRC AK1 MRTO4 BIRC5 AMPH TRIM28 SF1 FIS1 CDK6 PRL HLF PRSS21 TRIM16 NUP85 GTF2H1 CDR2L P3H2 CTSG POLR2E FKBP10 DUSP2
NSMF MMP8 DEFA4 GPNMB CD69 MT2A TNNC1 MAGEH1 IQGAP2 CDK1 IFRD2 DCK PFKFB3 SLC1A3 MYRF CLTB AQP4 UBA1 TPM4 PRTN3 OIP5 CKB CLEC2B GOLGA8A BMP2
GPM6A KDM6A LAPTM4B MAFB COQ8A SHISAL1 SLC16A1 CHEK1 EGLN3 TFF2 FOCAD MS4A3 TXNDC9 SAMSN1 TUBB6 CAP2 PGK1 FKBP1B EIF5 LUM PIEZO2 AKAP7 ADA CCK LMAN1
ALOX5AP ORC5 HILPDA MPO WDR1 BSG RAD23B FBXO9 CKS2 TAF15 CITED1 CXCL13 COX7A1 NQO1 STMN2 AK4 SLC2A5 MT1M CEACAM8 CLC TSPAN6 BCL2A1 TRAF1 CCDC86 LSM3
DHRS2 VAMP5 PCLAF KRT7 SCYL3 ADAMTS5 UBIAD1 SNCA AIM2 SLC11A2 PIR HACD1 BST2 BIN1 LDHA ELANE TEAD4 CCL4 CXCL9 CD151 EHD2 DAPK1 APEX1 KLF9 UBL3
MME HIPK3 CHMP4A PGC TLR4 PKM TGFBR2 MYL2 ALDOA PPP1R13L PEA15 TMEM164 RFTN1 PSMD8 CLDN10 SLC1A1 SRSF1 ITGAE PHACTR2 MET NLRP2 KCNE4 PEG3 GABRE IMPA2
HPGD TRIAP1 LOX AKR1C1 MRPS12 HTR2B B4GAT1 SLC17A6 LYPD1 PLK1 HOPX PLAC8 CA2 TARP GRB14 CD177 SMC1A OLFML2A IRF1 VAMP8 ICAM1 ATP9A SCAMP1 TPM2 SRM
TYMS SLPI MAMLD1 ELL2 MYBPC1 SLC75A1 RNF128 CCNA2 BMX MAGEC2 PDE8B PRMT1 TIMM8B VBP1 LIG1 ITGB1BP1 TMEM126B CA9 VSIG4 TMEM47 CHI3L1 EGR2

Down-regulated or lower (244):
ARHGAP29, BPHL, PID1, VCAN, CEP170, SHB, NFASC, MDK, ZNF652, VPS13C, PF4, FGFBP1, CNN3, MBNL2, CYP51A1, HSD11B2, SPP1, TMEM176B, SLC12A2, ZNF165, SMAD1, HLA-DOB, DKK1, JCHAIN, RPS4Y1,
GALNT6, LAMB1, OAS3, AQP1, TUBB2B, CKAP4, TGFA, TSPYL5, HSPA6, PCOLCE, SCAND1, TUBB2A, ARHGEF2, NT5E, GABRP, OAS1, RNF43, CLMN, HSD17B12, GPM6B, COCH, CDK5RAP3, MX1, MYH11, GDF15,
CRABP2, ARID4B, UGT2B4, COL15A1, CXCL14, SPRED2, EPB41L3, DPYSL3, CLIC4, SFRP1, ANO1, HMGCS1, STK17A, TGFBI, KLF2, IFI27, SERPINA5, TMEM255A, ENTPD4, NANS, DOCK4, THBS2, NGRN, TUBA1A, FNDC3A,
NFATC3, FADS1, USP9Y, CX3CR1, MAP2K6, ISG20, SARAF, KRT15, AQP3, ATP10D, DUSP1, VIM, IFI6, CANT1, KRT14, CDK17, RCN1, SLC2A10, LPIN1, COL6A2, LCK, FDPS, SCGB2A2, CDC25B, STC1,
EDN3, DENND1B, WFDC2, ACTG2, MYBL1, COL14A1, NFIB, EIF1AY, SCN3A, OAT, CALML3, CHRNA3, MSMO1, HLA-DQA1, CLTC, PLXNA1, IFIT5, GREM1, AZIN1, INHBA, SERPINE2, FST, BLNK, GRB7, XBP1,
BTG1, NDE1, SORBS2, DPYSL2, ALDOB, PAX5, SGCE, CRELD2, EXPH5, EPHB3, SYBU, APOD, CRYBG1, TMX4, PRKCA, ERAP1, FKBP11, S100A8, NID2, SPARC, RNASE6, FXYD2, CDKN1B, FCGR2B, PHLDA1,
IFIT1, ITPR2, RGS10, PCDH9, DDX3Y, SLC38A10, KRT5, PTN, AGTR1, BID, TRIM8, RCBTB2, DACH1, PARP8, ASS1, CST1, AEBP1, CEACAM5, ALCAM, NME4, PDZRN3, HERPUD1, TMEM158, LXN, CUTA,
RFNG, PCCA, SCGB1D2, RAPGEF5, ZBTB20, NTRK2, PTPRK, ELF5, HBB, KRT81, VEGFA, DPEP1, TIPARP, INSIG1, ANXA1, CDC42EP3, LGALS1, EPHX2, AZGP1, TRIM2, RDH11, SERPINA3, CUEDC1, DENND2D, SQLE,
TOB1, GNE, GSDMB, IPO13, ZNF107, LGALS3BP, COL10A1, CEACAM1, ARHGEF40, EMILIN1, SOX9, GPX2, LSM5, CREB3L2, PKP2, PRAME, RIN2, DDIT4, CYP1B1, TMEM176A, KRT23, CYFIP2, S100A2, SPTLC2, PLAT,
HSPA2, DUSP5, BBX, VTCN1, CSTA, CAST, PIP, CFB, ZFP36L2, ENAH, RASGRP2, SDC1, SEC62, KDM5D, GATM, PHF20, AREG, A2M, PELI1
